AA-46-HS88_0.01uM
Homo sapiens, Harmonizome dataset NIBR DRUG-seq U2OS MoA Box Gene Expression Profiles

Dose=0.01uM, Cilostamide, Phosphodiesterase III Inhibitors targeting PDE3A, PDE3B, ENPP3 (Novartis, 2753)

Link: https://pubchem.ncbi.nlm.nih.gov/compound/2753
Set type: drug perturbation
Association: gene-drug perturbation associations by differential expression of gene following drug perturbation
Measurement: gene expression by RNA-seq

Increased expression (14):
GAPDH, COX4I1, UBC, TUBB4B, PPDPF, CDC20, ANLN, RPL18A, FAU, RPS7, DCUN1D3, NDUFA11, CSF3, SF3B6

Decreased expression (15):
SRXN1, HLA-B, TMEM254, ACYP1, TRIAP1, MBOAT2, YWHAQ, USP11, STK11, GTF2E2, ZNF609, THRB, AUNIP, NIN, COX11
